# Striatum RNA M20 Module (Royalblue) PMID26900923

Organism: Mus musculus
Source: Enrichr library HDSigDB Mouse 2021
Set type: gene signatures collected for Huntington's disease research
Resource: https://www.hdinhd.org/

Genes (715):
Lamc2, Grid2, Atat1, Prrc1, Snx29, Stn1, Kif11, Asxl1, Ipp, Rcor3, Pola2, Slc4a10, Kcnh6, Ranbp17, Armcx6, Dock7, Rgs13, Dis3l, Fgfr4, Psme2, Prpf40a, Atp9b, Clcn4, Tatdn3, Rmc1,
Mir100hg, Mfsd11, Ddx17, Hsdl2, Spmap2l, Capn12, Morf4l2, Agk, Htra2, Ccdc71l, Ids, Basp1, Drc3, Srsf12, Psme1, Ece2, Fignl1, Fkbp15, Ptbp2, Ccdc177, Cul7, Plekhh2, B3gat1, Rdh12, Smpd1,
Rnf38, Cenpe, Slc30a10, Slc22a5, Lasp1, Morc4, Sobp, Fam3a, Col6a2, Lctl, Ube2t, Cc2d2a, Myadm, Dipk2a, Fads3, Il17rb, Vill, Cnnm3, Hoxa7, Rnasel, Prkar1b, Hes6, Nova1, Pafah1b3, B3galnt1,
Meis1, Rln1, Spmip7, Ash2l, Zscan18, Sh3bp5, Gpr22, Tcfl5, Polr2a, Intu, Tedc1, Efcab6, Klhl14, Haus4, Psmc3ip, Cep164, Hdac1, Taf15, Klhl22, Garnl3, B4galt6, Cdkn2a, Dsg2, Nxph4, Xpo5,
Tspan6, Man2b1, Gns, Cbx8, Cc2d1a, Kcnu1, Col11a1, Fto, Npr2, Gng4, Clcn7, Luc7l3, Has1, Tapbpl, Magee2, Cfap410, Runx2, Plk4, Wdr72, Zkscan1, Arsb, Aloxe3, Rnf217, Racgap1, Atp6ap1l,
Oprl1, Csnk1d, Uckl1, Tpx2, Trub2, Cdkl3, Pcdha9, Srgap2, Ptprh, Mrap2, Dcx, Kcnq4, Cog7, Ddx52, Mri1, Epm2a, Sec22a, Taok3, Klf8, Smug1, Ltk, Chdh, Trim17, Traf4, Elavl3,
Syne2, Rfx6, Scfd1, Nell2, Slc18b1, Scn9a, Fkbp7, Anxa7, Pcdhb18, Pcare, Chm, Cage1, Eloa, Slc38a6, Fyb2, Cdca2, Coro1c, Ralyl, Mgat4c, Fbxl17, Pfkl, Pcdhb19, Fbxo21, Nagk, Mex3a,
Tgfb1i1, Cep131, Relb, Zbtb32, Rsrp1, Sec61a2, Galk2, Snx10, Lrig2, Cep78, Lmbr1, Cip2a, Polr3k, Trpc7, Aqp11, Fbxl2, Acy3, Ergic2, Pcdhb22, Fank1, Slc25a24, Pou4f1, Itga2b, Khnyn, Atp4a,
Rhof, Nav1, Hspa13, Lrfn1, Usp49, Atr, Ankrd45, Fahd2a, Sec23b, Krt20, Fyco1, Pcdhb15, Mir22hg, Nckipsd, Sh3bgrl, Hoxc6, Rab2b, Rmp64, Aig1, Unc13b, Oca2, Mbtps2, Top3a, Pomt1, Rab9b,
Dhx37, Snx4, Vwce, Tpbg, Rad18, Npy5r, Fam219b, Cdc20, Il13ra1, Glyr1, Tctn2, Scnn1a, Guf1, Brca1, Cpt1c, Rpa1, Atp11b, Dusp23, Rcc1l, Ints2, Nup93, Nfxl1, Vps35l, Nif3l1, Asf1b,
Qsox2, Spdya, Actr5, Srprb, Serpini1, Abcd1, Pcdhb16, Tbl3, Xrcc5, Fibin, Gpr45, Zwilch, Bpnt1, Palm3, Slc17a5, Tmx4, Rgmb, Tcerg1, Fancg, Dhdds, Zfp90, Med30, Tmem9, Elac1, Stoml1,
Exd1, Tmem62, Chtf18, Dmgdh, Rgp1, Dscaml1, Gprasp2, Lrrn3, Trip4, Mettl27, Cdh18, Dcbld1, Flrt2, Cttn, Tshr, Trnau1ap, Nop14, Rrm2b, Hip1r, Pabpc5, Caprin2, Parp11, Cdh15, Pdk1, Ap4e1,
Twf1, Slc67a1, Slc7a6, Stradb, Slc16a3, Dennd1a, Rgsl1, Rprm, Ect2, Aifm2, Cntd1, Senp1, Brinp3, Nsun7, Cfap206, Man1b1, Glra2, Spag6l, Twsg1, Hnrnph2, Cdkl2, Tia1, Slc22a15, Prim2, Zc3hc1,
Rab22a, Mlip, Htr2c, Ikbkg, Telo2, Lrp2bp, Acot4, Olfm2, Tnnt2, Crebzf, Eri2, Dsp, Sav1, Recql4, Gpr21, Bmi1, Ncaph, Oscp1, Bnip2, Bag2, Spata1, Commd7, Mnt, Wdr31, Spc24,
Cchcr1, Spin4, Syn1, Tsnax, Pcdhb4, Cacfd1, Stimate, Ss18l1, Shisa3, Npy1r, Magee1, Gpkow, Ust, Letm2, Cdca7l, Lrriq1, Spint2, Ggcx, Emx2os, Gstm4, Rnps1, Onecut2, Gtpbp8, Pnpla3, Hdac6,
Sack1b, Prune1, Eda2r, Dus2, Klhl23, Tnfrsf13c, Islr2, Tmub2, Ltbp4, Lpp, Lin28b, Cdkl1, Syde2, Kif7, Marcksl1, Zc3hav1l, Vgll2, Camsap3, Flot2, Phf20, Tmtc4, Rbm11, Wt1, Dera, Mtfmt,
Tigd5, Mob1b, Firre, Pabpn1, Elp2, Ttll9, Tmem237, Mindy4, Tmem150a, Drc4, Riok1, Nckap5, Ska3, Cask, Hoxc4, Slc27a2, Asb18, Ugdh, Msrb3, Sgcb, Stxbp2, Tmc3, Stil, Msh3, Klhl1,
Ccdc138, Tmem43, Gnb4, Cd200, Wwp2, Skap1, Lrfn2, Susd1, P2rx4, Plpp2, Mesd, Kdm6b, Washc5, Myt1, Btg1, Adamts6, B4galt7, Exoc2, Ppox, Klf14, Kcng1, Erap1, Bphl, Pcdhb3, Ctxn2,
Ap1s3, Rad51ap1, Anapc5, E2f2, Dck, Lmln, Cetn2, Nudt1, Cdc45, Shcbp1, Lrrc57, Brd9, Cnrip1, Kif9, Pfkfb4, Arhgef25, Pou6f2, Cdip1, Pcdh10, Smim24, Wdpcp, Kif20a, Dleu7, Rbm43, Lrrc55,
Tceal9, Incenp, Eya1, Cenpt, Slc44a4, Onecut1, Hyal2, Trappc14, Abcb4, Nfatc2ip, Rest, Ptgs1, Krt12, Slc26a6, Pnma2, Msto1, Cntn6, Flot1, Oxtr, Wdr19, Sfmbt2, Cxxc4, Skap2, Hcn3, Echdc2,
Mblac2, Tctn3, Wdr81, Hnf1b, Poglut3, Slc35f5, Recql, Cbx4, Lurap1, Zfta, Blcap, Rnf170, Dzip1, Arrdc1, Samhd1, Cwf19l1, Gulp1, Wiz, Nom1, Dgcr2, Qrsl1, Cyp19a1, Sun1, Stum, Bivm,
Klhl12, Cyp7b1, Rpp40, Pcdh20, Itgav, Pitrm1, Il27ra, Tsix, Pik3r3, Btc, Atp10d, Ppm1g, Cmip, Ube2z, Nphp1, Med12, Rtn4ip1, Cacna1f, Uros, Aatf, Rab21, Anapc7, Tmem154, Dido1, Lca5,
Tlcd5, Ssr1, Tnip3, Btla, Susd4, Stk3, Col5a3, Eif4a2, Ift52, Fam241b, Gpd1l, Scml2, Ahrr, Kifc5b, B4galnt4, Greb1l, Ipo9, Rnf41, Stk38, Timp2, Exosc2, Evc2, Dhtkd1, Srsf6, Tet1,
Mknk1, Polr3b, Hook2, Samd14, Ptpro, Afmid, Stk33, Zgrf1, Gprin1, Mms22l, Casp3, Aspdh, Slc6a15, Grk2, Zwint, Wsb1, Alg9, Asl, Slc26a2, Dctn4, Nudcd3, Emc1, Bean1, Cdc23, Foxp4,
C1qtnf6, Tmem87b, Gtse1, Suv39h1, Dcaf12l2, Uba1, Enkur, Snd1, Mns1, Nudt6, Gabra3, Srsf11, Gpr149, Usp22, Smoc1, Cnmd, Pofut1, Slc75a1, Osbpl10, Fkbp14, Chit1, Lhfpl5, Macroh2a2, Smim10l2a, Stxbp6,
Tmem59l, Pex10, Slc45a3, Pck2, Gnai1, Rnf2, Exoc7, Pcyt1b, Cdc16, Smyd4, Taf4b, Smc4, Jpt2, Maged1, Snupn, Ccdc87, Abcb10, Matn2, Mgarp, Slc25a38, Shisa5, Mro, Ercc3, Dpysl4, Fstl5,
Gpr85, Hk1, Wdr27, Hspa2, B3gat2, Il17b, Tbccd1, Ankra2, Krt1, Arl5c, Etfbkmt, Shmt2, Mis18bp1, Cdc50b, Adam9, Sema6c, Tubgcp2, Grk4, Lrsam1, Ppip5k2, Ttll1, Cracr2a, Psap, Tnik, Haus7,
Marchf7, H2ac13, Elp4, Smg6, Cnih3, Chp2, Rusf1, L3mbtl2, Eid2b, Coq3, Poglut2, Stard5, Rps6ka6, Sox11, Vstm2a, Vps37d, Pcdha2, Nup133, Rabepk, Sumf2, Mtx3, Shld2, Ctf1, Ocel1, Apaf1,
Thbs1, Ccdc148, Tmem19, Wdsub1, Galns, Brip1, Ctc1, Acp2, Zcchc3, Wdr24, Zcchc12, Dgat1, Ptpn21, Dact1, Ptpdc1

Study: PMID:26900923
